Organism: Homo sapiens
Source: Enrichr library LINCS L1000 Chem Pert
Set type: genes differentially expressed after treatment with a drug or compound
Resource: https://clue.io/

Up-regulated or higher (93):
BGN, BCLAF1, RFX5, CHMP1B, GHR, CCHCR1, CHRNA9, ZC3H7B, ASCL1, KLHL21, PLCE1, CCDC81, B3GNT3, STIMATE, GAP43, SLC5A6, CNOT6, ACVR1, GGA1, ADCY2, TIPARP, HTR5A, CCDC7, ABHD2, ARFGAP1,
LINC00574, BAX, ESR1, ADM, HSPA1A, GTF2H3, TXNRD1, IGFBP1, PLS1, COLGALT2, BMP2K, KCNJ1, DDB2, ADRB2, CREB3L1, WWC2, IL13RA1, RPA1, BMAL1, FCER1G, BTBD3, DHRS12, APC2, PSMB8, ADGRE5,
AHNAK, CCDC106, ATXN10, EAF2, PPP1R17, HOXA11, AP1M2, BIRC2, CYLD, NKAPD1, CALM1, MPC2, GRN, RREB1, SOX4, JPT2, NUP93, RHOV, ADH5, DCK, CNPY2, DICER1, CDC40, FAIM, GNG5,
NOTCH2, P4HTM, EDA, NOSIP, BAIAP2, GADD45B, IDE, GFAP, FLJ42627, CA4, ZNF79, CCDC144A, EGOT, ZNF589, SIRT3, EPS15, ANKRA2, KSR1

Down-regulated or lower (54):
SLC26A1, APOBEC3A, PPP6R1, ATP2A3, ALDH4A1, MPP3, HUS1, LOC100505650, BAZ2A, TLX2, GABBR1, CUL5, CDK16, ZNF862, AKAP13, L1CAM, ATXN1, B9D1, CTRB2, SOX11, BAD, KRT5, DTX2, IFT74, CNOT4,
CHIC2, OTUB1, LPGAT1, CALCRL, MARS1, PTPN21, BCAR3, AOX1, KAT8, C2CD2, INPP5D, DNMT1, SULT1E1, KCNF1, ANKRD36BP2, TMT1A, GP9, INTS9, AMDHD2, PGAP6, CCDC30, RREB1, OPRM1, DPF2, LAMB4,
KRT31, ZNF821, AGPAT4, PMAIP1

Gene list: CPC006 OV7 6H-pac 1-10.0
